# LJP006 HME1 3H-withaferin-a-0.37

Organism: Homo sapiens
Source: Enrichr library LINCS L1000 Chem Pert
Set type: genes differentially expressed after treatment with a drug or compound
Resource: https://clue.io/

Up-regulated or higher (67):
- TXNRD1 (thioredoxin reductase 1)
- HMOX1 (heme oxygenase 1)
- HSPA8 (heat shock protein family A (Hsp70) member 8)
- TOB1 (transducer of ERBB2, 1)
- KLHL21 (kelch like family member 21)
- ZFP36 (ZFP36 zinc finger CCCH-type)
- FOSB (FosB proto-oncogene, AP-1 transcription factor subunit)
- AKR1C3 (aldo-keto reductase family 1 member C3)
- SLC2A3 (solute carrier family 2 member 3)
- MAL (mal, T cell differentiation protein (MAL blood group))
- CD52 (CD52 molecule)
- DAB2 (DAB adaptor protein 2)
- UGDH (UDP-glucose 6-dehydrogenase)
- HSPH1 (heat shock protein family H (Hsp110) member 1)
- PAPSS2 (3'-phosphoadenosine 5'-phosphosulfate synthase 2)
- ME1 (malic enzyme 1)
- SERPINB1 (serpin family B member 1)
- HSPA1A (heat shock protein family A (Hsp70) member 1A)
- KRT15 (keratin 15)
- OSER1 (oxidative stress responsive serine rich 1)
- TFPI (tissue factor pathway inhibitor)
- HAPLN1 (hyaluronan and proteoglycan link protein 1)
- NHERF1 (NHERF family PDZ scaffold protein 1)
- HSP90AB1 (heat shock protein 90 alpha family class B member 1)
- TLE4 (TLE family member 4, transcriptional corepressor)
- YPEL5 (yippee like 5)
- DNAJB1 (DnaJ heat shock protein family (Hsp40) member B1)
- CLDN10 (claudin 10)
- EGR3 (early growth response 3)
- IGL (immunoglobulin lambda locus)
- PRKCD (protein kinase C delta)
- FYB1 (FYN binding protein 1)
- RHCG (Rh family C glycoprotein)
- RBP4 (retinol binding protein 4)
- NR4A3 (nuclear receptor subfamily 4 group A member 3)
- CDKN1A (cyclin dependent kinase inhibitor 1A)
- NPR3 (natriuretic peptide receptor 3)
- JCHAIN (joining chain of multimeric IgA and IgM)
- PITX1 (paired like homeodomain 1)
- GABRP (gamma-aminobutyric acid type A receptor subunit pi)
- HSPA6 (heat shock protein family A (Hsp70) member 6)
- BAG3 (BAG cochaperone 3)
- CRABP2 (cellular retinoic acid binding protein 2)
- CD69 (CD69 molecule)
- UCP2 (uncoupling protein 2)
- COL3A1 (collagen type III alpha 1 chain)
- JMJD6 (jumonji domain containing 6, arginine demethylase and lysine hydroxylase)
- GABPB1 (GA binding protein transcription factor subunit beta 1)
- SPINK5 (serine peptidase inhibitor Kazal type 5)
- MSX1 (msh homeobox 1)
- CD55 (CD55 molecule (Cromer blood group))
- RGCC (regulator of cell cycle)
- SQLE (squalene epoxidase)
- NQO1 (NAD(P)H quinone dehydrogenase 1)
- ATF3 (activating transcription factor 3)
- APOB (apolipoprotein B)
- CHORDC1 (cysteine and histidine rich domain containing 1)
- CRNN (cornulin)
- HPGD (15-hydroxyprostaglandin dehydrogenase)
- DUSP2 (dual specificity phosphatase 2)
- KLF4 (KLF transcription factor 4)
- EGR1 (early growth response 1)
- EMP1 (epithelial membrane protein 1)
- LIMS1 (LIM zinc finger domain containing 1)
- GEM (GTP binding protein overexpressed in skeletal muscle)
- SH3BP5 (SH3 domain binding protein 5)
- SERPINH1 (serpin family H member 1)

Down-regulated or lower (71):
- ABCA1 (ATP binding cassette subfamily A member 1)
- ADO (2-aminoethanethiol dioxygenase)
- ADRB2 (adrenoceptor beta 2)
- ALCAM (activated leukocyte cell adhesion molecule)
- ALDH7A1 (aldehyde dehydrogenase 7 family member A1)
- ANP32A (acidic nuclear phosphoprotein 32 family member A)
- ARHGAP29 (Rho GTPase activating protein 29)
- ARPP19 (cAMP regulated phosphoprotein 19)
- CAPRIN2 (caprin family member 2)
- CCND2 (cyclin D2)
- CCNF (cyclin F)
- CST1 (cystatin SN)
- CXADR (CXADR cell adhesion molecule)
- CXCL1 (C-X-C motif chemokine ligand 1)
- CXCL2 (C-X-C motif chemokine ligand 2)
- CXCL3 (C-X-C motif chemokine ligand 3)
- CXCL8 (C-X-C motif chemokine ligand 8)
- DAPK1 (death associated protein kinase 1)
- DKK3 (dickkopf Wnt signaling pathway inhibitor 3)
- DPYSL3 (dihydropyrimidinase like 3)
- ESRP1 (epithelial splicing regulatory protein 1)
- ETS2 (ETS proto-oncogene 2, transcription factor)
- F2RL1 (F2R like trypsin receptor 1)
- F3 (coagulation factor III, tissue factor)
- FGFR3 (fibroblast growth factor receptor 3)
- GREM1 (gremlin 1, DAN family BMP antagonist)
- HES1 (hes family bHLH transcription factor 1)
- HMGB3 (high mobility group box 3)
- ICAM1 (intercellular adhesion molecule 1)
- IL1B (interleukin 1 beta)
- INHBA (inhibin subunit beta A)
- KCNJ15 (potassium inwardly rectifying channel subfamily J member 15)
- KRT7 (keratin 7)
- LAMB1 (laminin subunit beta 1)
- LAMP5 (lysosome associated membrane protein 5)
- LMO3 (LIM domain only 3)
- LRIG1 (leucine rich repeats and immunoglobulin like domains 1)
- MAOA (monoamine oxidase A)
- MECOM (MDS1 and EVI1 complex locus)
- MMP1 (matrix metallopeptidase 1)
- NFKBIA (NFKB inhibitor alpha)
- NR2F2 (nuclear receptor subfamily 2 group F member 2)
- PLA2G2A (phospholipase A2 group IIA)
- PLAT (plasminogen activator, tissue type)
- PLAU (plasminogen activator, urokinase)
- PLK1 (polo like kinase 1)
- PLK2 (polo like kinase 2)
- PLN (phospholamban)
- PNMA2 (PNMA family member 2)
- PRKACB (protein kinase cAMP-activated catalytic subunit beta)
- RAD51C (RAD51 paralog C)
- RELB (RELB proto-oncogene, NF-kB subunit)
- RNASE1 (ribonuclease A family member 1, pancreatic)
- RRS1 (regulator of ribosome synthesis 1)
- SAMD4A (sterile alpha motif domain containing 4A)
- SH3BP4 (SH3 domain binding protein 4)
- SMAD3 (SMAD family member 3)
- SNAP25 (synaptosome associated protein 25)
- SOD2 (superoxide dismutase 2)
- SOX4 (SRY-box transcription factor 4)
- SPOCK1 (SPARC (osteonectin), cwcv and kazal like domains proteoglycan 1)
- SULF1 (sulfatase 1)
- THBS1 (thrombospondin 1)
- TNC (tenascin C)
- TNFSF10 (TNF superfamily member 10)
- TNIP1 (TNFAIP3 interacting protein 1)
- TPM1 (tropomyosin 1)
- VCAN (versican)
- VSNL1 (visinin like 1)
- ZFP36L1 (ZFP36 like 1 zinc finger CCCH-type)
- ZNF22 (zinc finger protein 22)
